BMS-191011
Homo sapiens, Enrichr library LINCS L1000 Chem Pert Consensus Sigs

Set type: genes differentially expressed after treatment with a drug or compound
Resource: https://maayanlab.cloud/sigcom-lincs/#/Download

Up-regulated or higher (248):
ABCC3, SHB, GATAD2A, ITGA4, AURKB, MICALL1, ACTR2, HRAS, FEN1, STEAP3, TRIM28, DDX39A, UBE2S, PI3, RAD54B, PLK1, POLE2, DEPDC1, MYOF, A2M, ASF1B, CAV2, NELL2, SELENOP, SLAMF7,
ZWINT, DLC1, NUP50, ITGA6, NUP205, TYMS, ARG1, FABP4, IFRD2, DLGAP5, NAA15, RACGAP1, ELL2, GTSE1, CLTB, PBK, LDHB, FHOD3, SHCBP1, ACTA1, CCNA2, SFPQ, MUC5B, CENPU, CCND1,
MTR, KIF23, DNMT1, STUB1, EIF1AX, MKI67, KIF11, PDAP1, COL4A3, AURKA, CDC20, FOXM1, SMC2, HNRNPA2B1, GRWD1, ATP8B1, ANGPT1, CCNF, FSCN1, DKK1, MYBL2, AK1, PBX3, GYS1, CAVIN1,
ZBTB38, ATAD2, PPP2R3A, ACTN1, ELAVL1, CDCA8, FUS, MYL1, FLRT3, PRC1, LMNB1, GMNN, PEG10, ACTC1, MELK, CTTN, OXTR, SRSF1, PMM2, NUCKS1, KRT14, KIF4A, TGFBR2, ZWILCH, MYBL1,
SCARB2, MACF1, NCAPG, MBNL1, TUBB3, NEK7, KPNB1, ARSJ, BCLAF1, AUTS2, TNNC1, NOP16, VASP, UBA6, MSH6, RRM2, PRPF4, MGLL, HMGB1, ZYX, BYSL, JUP, BUB1, UBR7, RFTN1,
CCNE2, CITED2, ASPM, GLS, CENPF, PSRC1, TFPI2, MCM4, KIF15, UBE2C, SLC25A4, EN1, F3, CCNB2, CDCA3, C2CD5, TSPAN13, CXCL1, SRSF10, TFRC, FCGBP, HIPK3, LMAN1, TOP2A, SMARCA4,
PVR, HELLS, BUB1B, MYH10, SLPI, TACC3, CAP2, ATP11B, HJURP, PPP1R14B, FAR2, NRCAM, SRM, NES, ARHGDIA, TPX2, EIF4G1, ARHGDIB, GUCY1A1, TTN, RPA2, IGLL1, FERMT1, SOX11, CHD9,
CCND3, PARM1, MAD2L1, MPZL2, DNM1L, GINS2, SEMA3C, GTF2I, KLF5, PTBP1, RRM1, KRT16, MCM3, DCBLD2, PCLAF, KIF20A, DENND1B, LTF, DNAJC9, PRKACA, JMJD6, TCN1, NAV3, TGM2, DHFR,
ACTN4, PSMG1, CDC25A, JPT1, RAD23B, TUBB4B, KPNA2, LAPTM4B, CAV1, RAB14, LMNB2, TUBA4A, HACD3, CEP55, GBP1, CDK1, CCNB1, AMIGO2, TMPO, SLIT2, EML4, GSPT1, PADI2, MCM10, SLC26A2,
RANBP1, SLN, PTX3, ANXA3, WWTR1, HNRNPAB, BIRC5, NRP1, DPYD, PCYOX1, CASD1, MCM5, ADGRG2, NRIP3, CHIT1, MARCKS, DTL, PRPF8, SPTAN1, USP1, MET, TRIP13, TPM4

Down-regulated or lower (245):
OSER1, MAGEB2, GATM, LEF1, ACSL3, NAXD, DNAJB9, ABHD4, KRT8, MAP1LC3B, RAB9A, GALNT12, QDPR, MLPH, MSMO1, CRISPLD2, TMT1A, POLR1D, RRAGC, C1QTNF3, DAAM2, GTF2B, RPS27L, THBS2, FDPS,
INHBA, METRN, REG1A, CGRRF1, TPSB2, TM2D3, FADS1, HSD11B1, SCD, GDF15, UBE2L6, ISG20, NFKBIA, PTGIS, CDK19, ASAH1, CFD, RAMP1, GAS7, CTSK, CEBPD, MT1H, SORD, RELB, SIDT2,
HBP1, GABARAPL2, HSD17B11, DUSP11, NOP53, PSAP, OLFML2B, PLAAT4, CCNG2, HMGCS1, CPE, SLC16A6, AP3S1, CTH, MT1G, HEXB, SCGB1D2, EIF4EBP1, GPNMB, NQO1, TSC22D1, ARHGEF2, F13A1, MAOA, ESR1,
NRGN, MN1, PDGFRL, TSC22D3, NPC2, NDUFB5, MXI1, TGIF1, TNFRSF10B, SDCBP, LDLRAD4, GOLGA8H, CPS1, ACKR3, MYCL, PPIC, PSMB9, CYB5A, SLC19A2, REG3A, PNISR, TFF3, MLF1, ATF3, IER3,
MT1X, DDIT4, ID3, MME, COL11A1, CRABP2, LGMN, STX3, PCP4, FAM117A, PHGDH, TRIB3, POLR1C, ALDOC, CETN2, CHN2, NXT2, HERPUD1, GNAS, ATXN1, ECM2, EIF4A2, CCL18, HMOX1, SC5D,
PRKAR2B, MPPED2, HLA-B, CYP1B1, CEBPB, CCNB1IP1, IRS2, SCPEP1, HMGCR, SAT1, PIR, CSNK2A2, NFIL3, PDCD4, GREB1, PDZK1, FMOD, TPP1, TBX3, SQLE, BEX4, GNPDA1, IDI1, GPR137B, TNFAIP3,
KRT19, TPSAB1, PRAME, SARAF, RAB29, GRIA2, EYA2, SLC7A8, EVI2A, ATP6V1D, IDH1, TIPARP, NUPR1, MYB, SQSTM1, RAB25, MT1F, SSR4, PARP2, HEXA, TBP, RUBCNL, PCK1, SERINC5, GOLGA7,
CCDC28A, NEK3, WDR19, AKR1C3, LMCD1, HEBP1, FASN, BHLHE40, DYRK3, DCLK1, SESN1, BLVRB, SLC7A11, THBS3, INSIG1, ASPN, RDH11, SPOCK1, TNFSF9, FTH1, EAPP, SCN3A, SRSF5, NGDN, CDKN1A,
CLEC3B, PLEKHB1, TLE1, TKTL1, MAFB, CRYL1, MRPS30, MT1E, SERPINA1, CRIP1, AKR7A3, CLEC2B, DDIT3, GLA, MT1M, IER5, CLDND1, FBXL12, ARHGEF7, FDFT1, ZNF165, NPC1, KCNN2, EDN3, FN1,
MMP11, HSPA6, PFDN5, UVRAG, EPHX1, BRF2, AKR7A2, TKT, LAMP1, GAD1, HSPA1A, FUCA1, HOOK2, RGS10, TBPL1, RPS4Y1, CST3, IFI6, NTRK2, SLC30A1
